Organism: Homo sapiens
Source: Enrichr library LINCS L1000 Chem Pert Consensus Sigs
Set type: genes differentially expressed after treatment with a drug or compound
Resource: https://maayanlab.cloud/sigcom-lincs/#/Download

Up-regulated or higher (249):
ELAVL1, FNDC3B, CDC45, TRIB2, MCM3, ANP32E, LSM12, NCAN, GPRC5A, EIF4G1, CXCL13, NOP2, MMP12, MAGEA12, MAGEA1, SNRNP70, KANK1, CA8, MLLT11, ALDH1A1, TMEM14A, UBE3C, LAIR2, NDRG2, EMP1,
FOSL1, NNT, TUBB, FARSA, P2RY2, TSKU, TRIP6, SRSF1, FLOT1, GZMA, SUV39H1, RNASE1, PTN, AKR1C1, NUSAP1, SLC1A3, ALDH1A2, SATB2, DDX47, TNC, KANK2, GSTA1, MREG, ELP1, CDC20,
GNA11, PMP22, SPON1, UBAP2L, VEGFA, GSTA4, CD320, TRIM16, PAXIP1, MLPH, NT5DC2, GCLM, AMMECR1, CHD7, COL5A2, GNAS, PSMD10, ALOX5AP, RHOA, ACSL5, CHI3L1, ENO2, ANP32A, DDX10, LMNB2,
KIF20A, LAMA4, COG2, FMOD, PDHX, DLG1, AR, STAP1, PTGES2, HOXB7, POLR2J, LGALS8, REG3A, ABITRAM, NAA15, CHST2, NFATC3, RHOBTB3, ADORA2B, KIF5B, KLK11, LMO4, ATP6V0E2, LIF, DNTTIP2,
RRM2, MKNK1, PRAME, BAZ1B, FKBP11, PRF1, GRIA2, GSAP, GPM6A, AKR1B10, SMYD3, UGDH, LMNB1, SLC26A2, GFAP, DIO2, NUP205, CNN3, IGFBP2, RXRA, TPD52, NRN1, CCDC86, ALDH3A1, BCHE,
SRC, GLA, NAV3, NMB, RAD23B, CITED1, TDO2, NSFL1C, NXT2, KLK13, ZNF586, CCNA2, MAGEA6, TIMM13, NRCAM, LGR5, TPSB2, BOP1, CDK2, PLA2G2A, DST, CYB5A, DKC1, AKAP9, CHN1,
PTPRZ1, GCLC, LEF1, COG5, PYCR1, SIAH2, CEACAM1, CA12, LRIG1, HP, MYOF, IDO1, MEX3D, TFF3, FASN, RBM14, RPL10, NES, TOP2A, AADAC, POP5, TSEN2, ACACA, MRPS30, AKR1C3,
G6PD, CES1, AGT, CDK6, HOPX, POLE2, DDX39A, GZMB, EGFL6, PSMD3, TSPAN7, AQP4, PDAP1, HPGD, CP, CCL20, UCK2, GATAD1, SSX1, PRMT1, DESI2, ECI2, BRIX1, MAP3K4, TMEM158,
GPATCH8, TMEM176B, MAGEA3, LTF, REPIN1, COPS7A, SLC16A1, ME2, RHOH, C3, EFEMP1, C1S, RANBP1, TPSAB1, MSX1, PUS7, RAC3, TPX2, RRS1, DNAJC7, PDSS1, MED24, SPEN, KLRK1, BAG2,
ALDH3A2, SORD, SETD5, PTP4A3, TGM2, UBE2S, GANAB, USP18, PARP4, MPPED2, PRC1, ASNS, PRPF19, DBF4, GRWD1, S100A9, SLC47A1, DROSHA, SERPINF1, LRRC59, MCM10, PEA15, NID1, AKR1C2

Down-regulated or lower (247):
ABAT, ACAA1, ACAT2, ACVR1, ADAT1, ADD3, ADGRG2, ADGRG6, ADIRF, AHR, ALCAM, ALDH2, ANXA3, ANXA4, AREG, ARHGAP29, ARMCX1, ASAH1, ATF3, ATP2A3, ATP2B1, ATP6V0B, ATP6V1G1, ATP8B1, BEX1,
BEX4, BGN, BICC1, BIRC3, BNIP3L, C7, CAB39, CALCRL, CCN2, CCNG1, CCNG2, CCP110, CD52, CDC42EP3, CDCA4, CDH1, CDKN1A, CDKN1B, CEMIP, CGRRF1, CHMP1B, CIRBP, CLDN10, CLEC7A, CLGN,
COL2A1, COLEC11, CPE, CRABP1, CRISP3, CRISPLD2, CSGALNACT1, CTBS, CTSS, CXCL12, CXCL2, CYB5R1, CYFIP2, DACT1, DDB2, DDIT4, DDX42, DECR1, DHCR24, DKK3, DLK1, DNAJB14, DNAJB4, DNAJC6, DPYSL2,
DYNLT3, DZIP1, EAPP, ELK3, ENPP1, ERG, ETS2, F2RL1, FAM53C, FILIP1L, FOS, FXYD2, FZD6, G0S2, GADD45B, GAS6, GCA, GCC2, GNAI1, GNG5, GRAMD1C, GRN, GSTM3, HAL, HERC5,
HSPA1A, IARS2, ICAM2, ID1, IER5, IFI6, IFIT1, IFIT3, IL15, INHBA, ISG15, JOSD1, KCNJ16, KCNK1, KLF10, KLF2, KLHL24, KRT5, LSM5, LTBP1, LXN, LY75, LYZ, MACO1, MAGED2,
MAP1LC3B, MARCKS, MCAM, MFAP3L, MGLL, MLF1, NAP1L1, NDE1, NET1, NFU1, NPDC1, NPTX2, NR1D2, NR4A1, NR4A2, NSG1, NUDT9, OSBPL9, PABPC3, PADI2, PCNP, PCP4, PCSK1N, PDCD4, PDP1,
PEG3, PELI1, PHF20, PHLDA1, PIK3IP1, PLK2, PNRC1, PPP1R16B, PPP2R3C, PPP3CA, PROM1, PRRG1, PRSS3, PSME1, PTPN13, PYCARD, RAB21, RAP1GAP2, RAP2A, RASA4, RASSF2, RECK, RELN, RGS1, RGS4,
RIPOR2, RNF11, RPS27L, RRAGD, S100P, SARAF, SAT1, SC5D, SCUBE2, SELENOW, SFRP1, SGCE, SGK1, SIRT3, SKAP2, SLC1A1, SLC31A2, SLC35E3, SLC38A2, SLCO3A1, SP100, SPARC, SPINT1, SPINT2, SRPX,
SST, STK10, STOM, STXBP2, SWAP70, TARP, TCEAL2, TCTN1, TESC, TFPI, TFPI2, TGFA, TGFBR2, THBD, THBS1, THBS2, TIMM17B, TIPARP, TLE4, TM9SF2, TMEM47, TNFRSF10B, TNNT1, TOB1, TRIM22,
TSC22D3, TSPAN4, TSPYL1, TSPYL5, TUBA1A, TXNIP, TYRP1, UBE2B, UFM1, UGT2B28, VAT1, VCAN, WBP1L, WDR47, WIPI1, YPEL5, ZBTB10, ZBTB18, ZFPM2, ZNF160, ZNF217, ZNF721

Gene list: Iniparib
